# DDR1-IN-1

Organism: Homo sapiens
Source: Enrichr library LINCS L1000 Chem Pert Consensus Sigs
Set type: genes differentially expressed after treatment with a drug or compound
Resource: https://maayanlab.cloud/sigcom-lincs/#/Download

Up-regulated or higher (248):
ABCC1, ABCC4, ACACA, ACAT2, ACLY, ACSL1, ACSL3, AEBP1, AHNAK2, AK4, AKAP12, AKR1B1, AKT3, ALCAM, ALDH1A1, ALDOC, ANKRD10, AP1S2, APOC1, ARHGAP29, ARHGEF3, ARPC1B, ASAH1, BACE2, BGN,
BHLHE40, BHLHE41, BICC1, BIRC3, C3, C7, CALD1, CAMK2N1, CAV1, CAV2, CCL19, CCN3, CCNB1, CD52, CD9, CDC42EP3, CDK14, CEMIP, CETN2, CILP, CLDN10, CLU, CNN3, COL9A3, CST6,
CSTA, CX3CR1, CYP1B1, CYP51A1, DAB2, DAPK1, DCT, DDAH1, DEPP1, DHCR24, DHCR7, DKK1, DLGAP5, DOCK4, DOK5, DPYSL2, EBP, ELOVL5, ELOVL6, EMP3, ENO2, ERG28, F2R, F5, FABP7,
FADS1, FADS2, FASN, FBN2, FDFT1, FDPS, FGF13, FJX1, FN1, FOXC1, FTH1, FXYD2, FZD6, GEM, GLDC, GLUD1, GNG11, GNG4, GNPDA1, GPNMB, GPR137B, GPRC5A, GPX4, GSPT2, GULP1,
HDAC9, HHEX, HMG20B, HMGA2, HMGCR, HMGCS1, HSD17B7, HSPA6, IDH1, IDI1, IDS, IGF1, IGF2BP3, INPP4B, INSIG1, IRS2, JAG1, KCNJ16, KIF14, KMO, KRT19, KRT7, KRT81, L1CAM, LCP2,
LDLR, LGALS3, LIPA, LMCD1, LPIN1, LRP8, LSS, LTBP1, LTBP2, LXN, MAFB, MAMLD1, MARCKS, ME1, MEIS1, METRN, MID1, MLPH, MOXD1, MS4A1, MSMO1, MUC5B, MYH10, MYO5A, NCALD,
NFE2L3, NIT2, NMI, NOTCH2NLA, NPAS2, NPC1, NQO1, NR2F1, NREP, NSDHL, NT5E, NTS, NUDT11, NUP85, NUSAP1, NXN, OAT, PAPSS2, PBK, PBX3, PCNA, PEG10, PEPD, PHLDA1, PHLDA2,
PIP, PIR, PLEKHB2, PLXNA1, PNPLA3, PON2, POPDC3, PRKAR2B, PRNP, PUDP, PYGB, RAB32, RDH11, RELB, ROBO1, RPL10, RRAS2, RRM2, SAMD4A, SCARA3, SCARB1, SCD, SCN3A, SDC4, SDCBP,
SERPINA1, SERPINE2, SERPINF1, SGK1, SH3BP5, SIRPA, SLC2A3, SLC2A6, SLC38A6, SLC7A7, SMC1A, SMCO4, SMPDL3A, SMS, SNAP25, SNX10, SOAT1, SPEN, SQLE, SQSTM1, SREBF1, SREBF2, STAR, STX1A, SVIL,
SYBU, TBC1D9, TFAP2C, TFPI, TFRC, THBS1, THBS2, TJP2, TM4SF4, TMEM135, TMSB15A, TMX4, TNC, TNIK, TRIB2, TRIM2, TSC22D1, TSPAN4, TXNDC9, VCAN, WWC1, ZBED2, ZNF185

Down-regulated or lower (240):
ABCA8, ABCG1, ACSL5, ACSM3, ACTC1, AKR1C3, ALDH2, AMT, AMZ2, ANKS1A, AOC1, AQP1, ARCN1, AREG, ARHGAP44, ARMCX2, ATP10B, ATP1B3, ATP5F1E, ATP5IF1, ATP5MG, ATRAID, BLNK, BOP1, BST2,
BTG2, C2CD2, C4BPA, CA12, CA2, CA4, CALML3, CASP10, CASP2, CCL8, CD177, CD209, CDA, CDC20, CDH17, CDKN1A, CEACAM1, CEACAM5, CEACAM6, CEACAM7, CEACAM8, CFTR, CHAC1, CIRBP, CLCA1,
CLCA4, COL17A1, COL3A1, COL4A6, CPM, CRABP1, CRLF1, CTSZ, CWH43, CXCR2, CYTIP, CYTL1, DACH1, DDX3Y, DEFA5, DHRS11, DIXDC1, DNAJB14, DNAJC7, DSC1, DSG1, DUOX2, DYNLT1, E2F2, EIF1,
EIF1AY, EIF1B, EIF5A, ELANE, ENTPD3, EPB41L4B, ETFDH, EXPH5, FABP1, FABP4, FCGRT, FKBP10, FKBP11, FLNB, G0S2, GCG, GGH, GJA1, GNAS, GPA33, GRIA2, GSDMB, GSTM3, GSTT1, GUCA2A,
HBB, HERPUD1, HLA-B, HLA-C, HSD11B2, HSPA5, HTRA2, HYOU1, ICAM4, ID1, IFI27, IFI44L, IFITM1, IFITM2, IFITM3, IFRD2, IMPA2, IP6K2, IVNS1ABP, JCHAIN, KDM5D, KIF5B, KLF5, KLK12, KRT1,
KRT20, LEFTY1, LGALS4, LMO2, LPL, LSM5, MALL, MAP2K6, MAP7, MECOM, MEP1A, MMP9, MOGS, MPO, MPZL2, MS4A12, MSX1, MUC2, MX1, MYLIP, NLGN4X, OLFM4, PCCA, PCP4, PCSK7,
PDCD4, PDGFD, PDIA3, PIGR, PKP3, PLA2G2A, PLAC8, PLBD1, PLVAP, POU2AF1, PPARG, PPP1R13B, PRAME, PRDX2, PRKD2, PROM1, PRSS3, PRTN3, PTGDR, PUF60, PYCR1, RAB13, RAB25, RAB40B, RCAN1,
RCN2, REG1A, REG3A, RNASE1, RNF11, RPS4Y1, RPS6KA1, S100A12, S100P, SCAF4, SCG5, SCUBE2, SDC2, SDF2L1, SELENBP1, SELENOP, SERPINB5, SERPING1, SERPINI1, SESN1, SEZ6L2, SI, SIDT1, SIRT3, SLC1A5,
SLC26A2, SLC26A3, SLC2A5, SLC4A4, SMAD7, SORL1, SPATA20, SPCS1, SPINK1, SPINK4, SPINK5, SPOP, SRGN, SRPRA, SSBP1, STC2, STK38, STT3A, STUB1, TENT5A, TFF3, TGFBI, TLE4, TMPRSS2, TOPORS,
TP53I3, TPM2, TRAPPC3, TRAPPC4, TSPAN8, TTC39A, UBE4A, UGDH, UGT2B17, XK, YME1L1, ZBTB35, ZG16, ZNF83, ZSCAN31
